# CPC008 VCAP 24H-ncgc00166395-02-10.0

Organism: Homo sapiens
Source: Enrichr library LINCS L1000 Chem Pert
Set type: genes differentially expressed after treatment with a drug or compound
Resource: https://clue.io/

Up-regulated or higher (21):
PIGB APOE HNRNPL CALM1 CDK2 CYLD APOC4 GNB5 EHD4 CCNA2 BABAM2 IGFBP1 CACYBP PLS1 ASGR2 CBFA2T2 HEXA LAMP5 PKIG DAG1 DNAJC9

Down-regulated or lower (14):
CCND2, DDX60, DPT, IL27RA, KCNJ12, LAMB4, MAPKBP1, NPEPL1, ODR4, P4HA2, PKLR, REEP4, SPICE1, YWHAE
